CPC007 MCF7 24H-ncgc00183226-01-10.0
Homo sapiens, Enrichr library LINCS L1000 Chem Pert

Set type: genes differentially expressed after treatment with a drug or compound
Resource: https://clue.io/

Up-regulated or higher (74):
- ADH5 (alcohol dehydrogenase 5 (class III), chi polypeptide)
- AGER (advanced glycosylation end-product specific receptor)
- ALX3 (ALX homeobox 3)
- ANGEL2 (angel homolog 2)
- APBA1 (amyloid beta precursor protein binding family A member 1)
- ARIH1 (ariadne RBR E3 ubiquitin protein ligase 1)
- ASRGL1 (asparaginase and isoaspartyl peptidase 1)
- BAHCC1 (BAH domain and coiled-coil containing 1)
- BCKDHB (branched chain keto acid dehydrogenase E1 subunit beta)
- BIRC3 (baculoviral IAP repeat containing 3)
- BMP10 (bone morphogenetic protein 10)
- C1orf35 (chromosome 1 open reading frame 35)
- CAMK2B (calcium/calmodulin dependent protein kinase II beta)
- CAPG (capping actin protein, gelsolin like)
- CASP1 (caspase 1)
- CDC42EP4 (CDC42 effector protein 4)
- CDHR1 (cadherin related family member 1)
- CEP104 (centrosomal protein 104)
- CEP76 (centrosomal protein 76)
- CLDN15 (claudin 15)
- CMAS (cytidine monophosphate N-acetylneuraminic acid synthetase)
- COL8A2 (collagen type VIII alpha 2 chain)
- COMMD8 (COMM domain containing 8)
- COPS8 (COP9 signalosome subunit 8)
- CPD (carboxypeptidase D)
- CPN2 (carboxypeptidase N subunit 2)
- CYP2A6 (cytochrome P450 family 2 subfamily A member 6)
- CYP2R1 (cytochrome P450 family 2 subfamily R member 1)
- DAPK1 (death associated protein kinase 1)
- DDX31 (DEAD-box helicase 31)
- DERA (deoxyribose-phosphate aldolase)
- DMWD (DM1 locus, WD repeat containing)
- DNAL4 (dynein axonemal light chain 4)
- EDA2R (ectodysplasin A2 receptor)
- EI24 (EI24 autophagy associated transmembrane protein)
- ENDOU (endonuclease, poly(U) specific)
- EPOR (erythropoietin receptor)
- ERLIN1 (ER lipid raft associated 1)
- FAM149B1 (family with sequence similarity 149 member B1)
- FOXC2 (forkhead box C2)
- GOLGB1 (golgin B1)
- GTPBP1 (GTP binding protein 1)
- GYS1 (glycogen synthase 1)
- HLA-DRA (major histocompatibility complex, class II, DR alpha)
- HNRNPA3 (heterogeneous nuclear ribonucleoprotein A3)
- HTR5A (5-hydroxytryptamine receptor 5A)
- INPP5D (inositol polyphosphate-5-phosphatase D)
- LMO4 (LIM domain only 4)
- MBNL1 (muscleblind like splicing regulator 1)
- NQO2 (N-ribosyldihydronicotinamide:quinone dehydrogenase 2)
- OTOF (otoferlin)
- PLPBP (pyridoxal phosphate binding protein)
- PLXDC1 (plexin domain containing 1)
- PPARG (peroxisome proliferator activated receptor gamma)
- PPP2R5D (protein phosphatase 2 regulatory subunit B'delta)
- PROS1 (protein S)
- PTK2B (protein tyrosine kinase 2 beta)
- PWP1 (PWP1 homolog, endonuclein)
- RAD50 (RAD50 double strand break repair protein)
- REG1CP (regenerating family member 1 gamma, pseudogene)
- SH3BP5 (SH3 domain binding protein 5)
- SIKE1 (suppressor of IKBKE 1)
- SLC14A2 (solute carrier family 14 member 2)
- SNCA (synuclein alpha)
- SYNRG (synergin gamma)
- TAF1A (TATA-box binding protein associated factor, RNA polymerase I subunit A)
- UBQLN2 (ubiquilin 2)
- ZNHIT2 (zinc finger HIT-type containing 2)
- ZNHIT6 (zinc finger HIT-type containing 6)
- ZRSR2 (zinc finger CCCH-type, RNA binding motif and serine/arginine rich 2)
- ZSCAN12 (zinc finger and SCAN domain containing 12)
- ZSCAN16 (zinc finger and SCAN domain containing 16)
- ZYX (zyxin)
- ZZEF1 (zinc finger ZZ-type and EF-hand domain containing 1)

Down-regulated or lower (68):
- ANKRD2 (ankyrin repeat domain 2)
- ALDH1B1 (aldehyde dehydrogenase 1 family member B1)
- CES3 (carboxylesterase 3)
- CCL13 (C-C motif chemokine ligand 13)
- MNAT1 (MNAT1 component of CDK activating kinase)
- ASMT (acetylserotonin O-methyltransferase)
- ARRB2 (arrestin beta 2)
- DFFB (DNA fragmentation factor subunit beta)
- AAK1 (AP2 associated kinase 1)
- TMEM267 (transmembrane protein 267)
- GRIN1 (glutamate ionotropic receptor NMDA type subunit 1)
- NAXD (NAD(P)HX dehydratase)
- BAHD1 (bromo adjacent homology domain containing 1)
- ARL1 (ARF like GTPase 1)
- GAR1 (GAR1 ribonucleoprotein)
- CIB2 (calcium and integrin binding family member 2)
- COMT (catechol-O-methyltransferase)
- ACOX3 (acyl-CoA oxidase 3, pristanoyl)
- ALDOC (aldolase, fructose-bisphosphate C)
- AMD1 (adenosylmethionine decarboxylase 1)
- NRIP3 (nuclear receptor interacting protein 3)
- TOPBP1 (DNA topoisomerase II binding protein 1)
- ELAVL4 (ELAV like RNA binding protein 4)
- CTRL (chymotrypsin like)
- MBTPS1 (membrane bound transcription factor peptidase, site 1)
- KRT84 (keratin 84)
- MTCL1 (microtubule crosslinking factor 1)
- TM9SF3 (transmembrane 9 superfamily member 3)
- CD3G (CD3 gamma subunit of T-cell receptor complex)
- CDKN2A (cyclin dependent kinase inhibitor 2A)
- SYNE2 (spectrin repeat containing nuclear envelope protein 2)
- GUCY1A2 (guanylate cyclase 1 soluble subunit alpha 2)
- FLAD1 (flavin adenine dinucleotide synthetase 1)
- FBN2 (fibrillin 2)
- ACOX1 (acyl-CoA oxidase 1)
- GPR161 (G protein-coupled receptor 161)
- ACTB (actin beta)
- ATXN7L1 (ataxin 7 like 1)
- ADGRB1 (adhesion G protein-coupled receptor B1)
- CAPN3 (calpain 3)
- RETREG2 (reticulophagy regulator family member 2)
- ATP8B4 (ATPase phospholipid transporting 8B4 (putative))
- DUSP3 (dual specificity phosphatase 3)
- EXOC2 (exocyst complex component 2)
- CNOT4 (CCR4-NOT transcription complex subunit 4)
- SIRAL2 (SIR2 antiphage like 2)
- ATP2A3 (ATPase sarcoplasmic/endoplasmic reticulum Ca2+ transporting 3)
- ERBB2 (erb-b2 receptor tyrosine kinase 2)
- LBR (lamin B receptor)
- CD7 (CD7 molecule)
- HCG4 (HLA complex group 4)
- FAR2 (fatty acyl-CoA reductase 2)
- GJA8 (gap junction protein alpha 8)
- CAT (catalase)
- ITGA2 (integrin subunit alpha 2)
- RAB31 (RAB31, member RAS oncogene family)
- FLJ42627 (uncharacterized LOC645644)
- AKAP13 (A-kinase anchoring protein 13)
- TIMELESS (timeless circadian regulator)
- LSR (lipolysis stimulated lipoprotein receptor)
- DECR1 (2,4-dienoyl-CoA reductase 1)
- DNTTIP2 (deoxynucleotidyltransferase terminal interacting protein 2)
- CDSN (corneodesmosin)
- MYL9 (myosin light chain 9)
- DHX9 (DExH-box helicase 9)
- PGGHG (protein-glucosylgalactosylhydroxylysine glucosidase)
- ARID3B (AT-rich interaction domain 3B)
- GNPAT (glyceronephosphate O-acyltransferase)
